Gene set: Infigratinib_SW 1271
Species: Homo sapiens
Database: Harmonizome dataset Tahoe Therapeutics Tahoe 100M Perturbation Atlas
Description: Infigratinib perturbation in SW 1271 cell line (Tahoe Therapeutics)
Set type: drug perturbation
Association: gene-drug perturbation associations by differential expression of gene following drug perturbation
Measurement: gene expression by RNA-seq

Increased expression (100):
- LDHA (lactate dehydrogenase A)
- VIM (vimentin)
- FNDC3B (fibronectin type III domain containing 3B)
- HSP90B1 (heat shock protein 90 beta family member 1)
- HMGA2 (high mobility group AT-hook 2)
- PKM (pyruvate kinase M1/2)
- AHNAK (AHNAK nucleoprotein)
- PLOD2 (procollagen-lysine,2-oxoglutarate 5-dioxygenase 2)
- TMSB10 (thymosin beta 10)
- ANXA2 (annexin A2)
- PRKCA (protein kinase C alpha)
- ENO1 (enolase 1)
- KCNMA1 (potassium calcium-activated channel subfamily M alpha 1)
- INTS6 (integrator complex subunit 6)
- IGFBP3 (insulin like growth factor binding protein 3)
- SH3KBP1 (SH3 domain containing kinase binding protein 1)
- LOC112694756 (uncharaterized LOC112694756)
- TPT1 (tumor protein, translationally-controlled 1)
- ASPH (aspartate beta-hydroxylase)
- PRSS23 (serine protease 23)
- RAI14 (retinoic acid induced 14)
- SVIL (supervillin)
- EGFR (epidermal growth factor receptor)
- ZC3HAV1 (zinc finger CCCH-type containing, antiviral 1)
- AKAP12 (A-kinase anchoring protein 12)
- PMEPA1 (prostate transmembrane protein, androgen induced 1)
- SERPINE2 (serpin family E member 2)
- FTH1 (ferritin heavy chain 1)
- TPI1 (triosephosphate isomerase 1)
- ZSWIM6 (zinc finger SWIM-type containing 6)
- ZBTB20 (zinc finger and BTB domain containing 20)
- SMAD3 (SMAD family member 3)
- CD55 (CD55 molecule (Cromer blood group))
- MARCKS (myristoylated alanine rich protein kinase C substrate)
- SPOCK1 (SPARC (osteonectin), cwcv and kazal like domains proteoglycan 1)
- FMNL2 (formin like 2)
- SEMA3C (semaphorin 3C)
- NDRG1 (N-myc downstream regulated 1)
- ANGPTL4 (angiopoietin like 4)
- ITGA2 (integrin subunit alpha 2)
- TBC1D8 (TBC1 domain family member 8)
- THSD4 (thrombospondin type 1 domain containing 4)
- BICD1 (BICD cargo adaptor 1)
- ITGB4 (integrin subunit beta 4)
- HLA-B (major histocompatibility complex, class I, B)
- SKIL (SKI like proto-oncogene)
- CALR (calreticulin)
- RPL35A (ribosomal protein L35a)
- TIMP1 (TIMP metallopeptidase inhibitor 1)
- LPP (LIM domain containing preferred translocation partner in lipoma)
- COL5A1 (collagen type V alpha 1 chain)
- MCL1 (MCL1 apoptosis regulator, BCL2 family member)
- FLNB (filamin B)
- NR3C1 (nuclear receptor subfamily 3 group C member 1)
- AGAP1 (ArfGAP with GTPase domain, ankyrin repeat and PH domain 1)
- SLC25A37 (solute carrier family 25 member 37)
- PCED1B (PC-esterase domain containing 1B)
- EGR1 (early growth response 1)
- FMN1 (formin 1)
- PBX3 (PBX homeobox 3)
- SQSTM1 (sequestosome 1)
- PHLDA1 (pleckstrin homology like domain family A member 1)
- ITPRID2 (ITPR interacting domain containing 2)
- LRBA (LPS responsive beige-like anchor protein)
- NT5E (5'-nucleotidase ecto)
- RIGI (RNA sensor RIG-I)
- SPTAN1 (spectrin alpha, non-erythrocytic 1)
- IFITM3 (interferon induced transmembrane protein 3)
- CANX (calnexin)
- ASAP1 (ArfGAP with SH3 domain, ankyrin repeat and PH domain 1)
- POTEF (POTE ankyrin domain family member F)
- PSD3 (pleckstrin and Sec7 domain containing 3)
- S100A10 (S100 calcium binding protein A10)
- MACF1 (microtubule actin crosslinking factor 1)
- ENO2 (enolase 2)
- PARD3 (par-3 family cell polarity regulator)
- C6orf62 (chromosome 6 open reading frame 62)
- DST (dystonin)
- LAMB1 (laminin subunit beta 1)
- UBE2E2 (ubiquitin conjugating enzyme E2 E2)
- CMIP (c-Maf inducing protein)
- DPYD (dihydropyrimidine dehydrogenase)
- ARHGEF28 (Rho guanine nucleotide exchange factor 28)
- SMURF1 (SMAD specific E3 ubiquitin protein ligase 1)
- PHLDB2 (pleckstrin homology like domain family B member 2)
- RPLP1 (ribosomal protein lateral stalk subunit P1)
- MAP4K4 (mitogen-activated protein kinase kinase kinase kinase 4)
- CTNNA1 (catenin alpha 1)
- SLCO4A1 (solute carrier organic anion transporter family member 4A1)
- WWOX (WW domain containing oxidoreductase)
- SLC38A2 (solute carrier family 38 member 2)
- EFNA5 (ephrin A5)
- MAML3 (mastermind like transcriptional coactivator 3)
- APLP2 (amyloid beta precursor like protein 2)
- MTHFD1L (methylenetetrahydrofolate dehydrogenase (NADP+ dependent) 1 like)
- TRIO (trio Rho guanine nucleotide exchange factor)
- DLGAP4 (DLG associated protein 4)
- ITGB1 (integrin subunit beta 1)
- CALM1 (calmodulin 1)
- HLA-A (major histocompatibility complex, class I, A)

Decreased expression (100):
GOLGA4 HSP90AA1 TAF1D CENPF RBM39 ANKRD28 CHD1 TOP2A YBX3 NUP58 TPX2 SETD5 SPAG9 WAC SMYD3 CKAP2 CKAP5 SNX14 TXNRD1 PHF20 PNISR ANLN CBFA2T2 MRE11 PUM2
MIS18BP1 NUCKS1 CPNE1 ZNF292 RB1CC1 CLTC COPB1 ANKRD12 SMC4 NAP1L1 SLC2A3 ASPM AP2B1 RRBP1 NKTR AP3B1 ECT2 FAM168B RSRC2 HSPA8 GOLT1B LUC7L3 KIF4A POLR2A AHCTF1
MATR3 ITCH SREK1 CRIM1 HNRNPU DENND4A PRRC2C NCOR1 QKI GBE1 HMGB2 HELZ TM9SF2 PRR11 RNF145 KIF5B NCAPD2 PPP6R3 SKIC3 OSBPL6 CEP57 TFG TFRC EPB41L2 OGA
HSPH1 GAPDH TMEM167A IARS1 HMMR AURKA AKAP10 RICTOR SBNO1 RAB1A BRD2 CEP170 PPP2R5E RPS2 ELL2 ATM HJURP KANSL1 UBQLN1 KIF18B DIAPH3 PHC3 NCKAP1 BIRC6 DLGAP5
